Set: valproic acid-2700
Species: Homo sapiens
Database: Harmonizome dataset CMAP Signatures of Differentially Expressed Genes for Small Molecules
Set type: small molecule perturbation
Association: gene-small molecule associations by differential expression of gene following small molecule perturbation
Measurement: gene expression by microarray

Increased expression (98):
- AASS (aminoadipate-semialdehyde synthase)
- ACSM1 (acyl-CoA synthetase medium chain family member 1)
- AIM2 (absent in melanoma 2)
- ALOX5 (arachidonate 5-lipoxygenase)
- AMH (anti-Mullerian hormone)
- ANG (angiogenin)
- ANK3 (ankyrin 3)
- ASPH (aspartate beta-hydroxylase)
- BTF3P11 (basic transcription factor 3 pseudogene 11)
- C1R (complement C1r)
- CACNB3 (calcium voltage-gated channel auxiliary subunit beta 3)
- CALD1 (caldesmon 1)
- CCDC87 (coiled-coil domain containing 87)
- CDKN1C (cyclin dependent kinase inhibitor 1C)
- CELA2A (chymotrypsin like elastase 2A)
- CEP15 (centrosomal protein 15)
- COL1A2 (collagen type I alpha 2 chain)
- COL9A3 (collagen type IX alpha 3 chain)
- CREB3L1 (cAMP responsive element binding protein 3 like 1)
- CSRP2 (cysteine and glycine rich protein 2)
- DNAH17 (dynein axonemal heavy chain 17)
- DNAJB5 (DnaJ heat shock protein family (Hsp40) member B5)
- DNALI1 (dynein axonemal light intermediate chain 1)
- DPP4 (dipeptidyl peptidase 4)
- EPAS1 (endothelial PAS domain protein 1)
- FAM149A (family with sequence similarity 149 member A)
- GABRA3 (gamma-aminobutyric acid type A receptor subunit alpha3)
- GALNT3 (polypeptide N-acetylgalactosaminyltransferase 3)
- GALR2 (galanin receptor 2)
- GCH1 (GTP cyclohydrolase 1)
- GRIA3 (glutamate ionotropic receptor AMPA type subunit 3)
- GRPR (gastrin releasing peptide receptor)
- HLA-DOA (major histocompatibility complex, class II, DO alpha)
- HOXA7 (homeobox A7)
- HOXD13 (homeobox D13)
- IBA57 (iron-sulfur cluster assembly factor IBA57)
- IFI16 (interferon gamma inducible protein 16)
- IFNA8 (interferon alpha 8)
- IGF2BP2 (insulin like growth factor 2 mRNA binding protein 2)
- IGSF1 (immunoglobulin superfamily member 1)
- KCND3 (potassium voltage-gated channel subfamily D member 3)
- KCNE2 (potassium voltage-gated channel subfamily E regulatory subunit 2)
- LHX2 (LIM homeobox 2)
- LOXL1 (lysyl oxidase like 1)
- LRRC75B (leucine rich repeat containing 75B)
- LTA (lymphotoxin alpha)
- MAP3K12 (mitogen-activated protein kinase kinase kinase 12)
- MAPT (microtubule associated protein tau)
- MARCKS (myristoylated alanine rich protein kinase C substrate)
- MNMIP1 (manchette microtubule inner protein 1)
- MOBP (myelin associated oligodendrocyte basic protein)
- MYH11 (myosin heavy chain 11)
- NPTXR (neuronal pentraxin receptor)
- NRG2 (neuregulin 2)
- NUDC (nuclear distribution C, dynein complex regulator)
- OBSCN (obscurin, cytoskeletal calmodulin and titin-interacting RhoGEF)
- OSBP2 (oxysterol binding protein 2)
- OTOF (otoferlin)
- PAPOLB (poly(A) polymerase beta)
- PAX8 (paired box 8)
- PBOV1 (prostate and breast cancer overexpressed 1)
- PDE4DIP (phosphodiesterase 4D interacting protein)
- PFN2 (profilin 2)
- POU4F1 (POU class 4 homeobox 1)
- PPP1R2C (PPP1R2 family member C)
- PRB3 (proline rich protein BstNI subfamily 3)
- PVR (PVR cell adhesion molecule)
- RAB26 (RAB26, member RAS oncogene family)
- RAD51B (RAD51 paralog B)
- RAG2 (recombination activating 2)
- RASSF8 (Ras association domain family member 8)
- RFPL1 (ret finger protein like 1)
- RGL1 (ral guanine nucleotide dissociation stimulator like 1)
- RGS4 (regulator of G protein signaling 4)
- RPS6KA6 (ribosomal protein S6 kinase A6)
- SCGB2A1 (secretoglobin family 2A member 1)
- SIGLEC8 (sialic acid binding Ig like lectin 8)
- SLC9A2 (solute carrier family 9 member A2)
- SLCO1B1 (solute carrier organic anion transporter family member 1B1)
- SPATA2L (spermatogenesis associated 2 like)
- SPON1 (spondin 1)
- STON1 (stonin 1)
- SUGCT (succinyl-CoA:glutarate-CoA transferase)
- SULF1 (sulfatase 1)
- SYT5 (synaptotagmin 5)
- TBX1 (T-box transcription factor 1)
- TK2 (thymidine kinase 2)
- TNFRSF11B (TNF receptor superfamily member 11b)
- TRO (trophinin)
- TRPC7 (transient receptor potential cation channel subfamily C member 7)
- TSPYL5 (TSPY like 5)
- TUBB2A (tubulin beta 2A class IIa)
- TUBB2B (tubulin beta 2B class IIb)
- UBASH3A (ubiquitin associated and SH3 domain containing A)
- UGT2B17 (UDP glucuronosyltransferase family 2 member B17)
- ULBP2 (UL16 binding protein 2)
- VENTX (VENT homeobox)
- WNT1 (Wnt family member 1)

Decreased expression (99):
ABCC6, ACTR8, ADI1, AGPAT4, ANKRD55, AP5S1, APBB1IP, ASPSCR1, B4GALT2, BANK1, BBC3, BPHL, C3, C8orf44, CCL27, CD79B, CDK3, CLCF1, CLEC2D, CNR2, COL15A1, CRADD, CRISPLD2, DDX60, DHODH,
DUSP2, ETV6, FADS2, FOXN2, GNG7, H1-4, H2AC17, H2BC10, H2BC12L, HSPA1L, HYMAI, IDI2-AS1, INPP5E, IPPK, KATNBL1, KHDRBS2, KLF3, KLHL36, LIMD2, LY6E, MAP3K1, MCRS1, METTL16, MICOS10P1, MINAR1,
MMP9, N4BP2L2-IT2, NFKBIL1, NR1D2, P2RY11, PCOLCE2, PEX26, PIR, PLA2G7, PMF1, POM121L2, PRF1, PRR4, RIPK1, RNF122, SARS2, SDF2, SLC20A2, SLC22A14, SLC9A8, SLPI, SMPD2, STEEP1, SYNJ2BP, THBS3,
THBS4, THRAP3, TMEM242, TMEM53, TNFRSF12A, TONSL, TRPC4AP, TRPV2, TXLNG, UBXN8, URGCP, USP21, VN1R1, VNN2, VPS33A, WDR33, WDR6, ZMAT5, ZNF155, ZNF16, ZNF33B, ZNF473, ZNF768, ZNHIT2
